SA-84869
Homo sapiens, Enrichr library LINCS L1000 Chem Pert Consensus Sigs

Set type: genes differentially expressed after treatment with a drug or compound
Resource: https://maayanlab.cloud/sigcom-lincs/#/Download

Up-regulated or higher (245):
CADM1, FGG, KLF13, AQP9, ZFP36L2, CASP10, KRT17, FKBP1B, RAB13, SERPINA3, BIK, SST, IFITM1, TSC22D1, FZD5, SERINC5, DPP4, RASGRP1, NDRG1, MMP7, TNS3, IGFBP6, IFITM3, LEPROT, P4HTM,
ALDH5A1, GPR171, S100A6, SLC11A2, ADO, SDC2, CD14, TMX4, C1S, PCP4, TLE1, CFB, COL6A3, CDK5RAP3, SULT1A2, IGFBP5, TF, ALDH1A3, CCL20, ZNF281, GANAB, NR3C1, RGCC, GPX4, C1R,
TNFSF10, LYPD1, CKB, CAMK2N1, CD209, NRCAM, NCF2, SERPINF1, RNF167, FOXN3, MUC5B, SERPINB6, COQ9, TGFBI, F13A1, RGS2, KLK3, CAMP, LGALS1, TPP1, NFATC3, TMEM59, FGB, SFTPA2, HNMT,
IL1RN, VGLL4, CHI3L1, ASS1, CHN1, DHRS3, DDB2, IFI30, RLN1, HLF, COL6A1, MOXD1, AKAP8, CD3D, PRKCA, CD163, IFITM2, FADS1, LRRFIP1, GNAS, PRDX2, APLP2, PGGHG, ALDH1A1, MSMB,
CES1, CKLF, E2F2, ORM1, SC5D, PDZK1IP1, SLC2A1, LPP, CPE, LYZ, POLD4, HOOK2, NDFIP1, SERPINA1, PLLP, NOL3, LTBR, COLEC12, GSTT1, PAGE4, ACTN1, GNLY, KLK11, C3, GPX1,
MYRF, ALOX5, YBX3, SPOCK2, CFI, TGM2, IRS2, ABHD2, ABAT, CNPY3, CSF1, GLUL, HMG20B, CXCL8, APOB, SLC38A2, HDGF, NPIPA1, LGALS8, EGFL6, FGA, SOD2, RBM41, COA3, ACSF2,
TM4SF4, BRD4, RFX5, STAT6, REG3A, ARHGEF3, CRISP3, C1RL, NDRG4, ETFB, NACC2, LRIG1, FAM120A, ITGB2, SPINK1, AGT, PNMA1, MKNK1, CPM, ENO2, LEF1, A2M, CBS, PLXND1, MXRA5,
BMP2, SLC2A5, IGFBP2, RNF130, GSTM3, ALOX5AP, PLTP, GPER1, MINDY1, GABRE, COL7A1, SULT1A1, MTMR11, IL1R1, GCHFR, ST6GAL1, LAMA4, CDIPT, FAXDC2, MMP2, RETREG1, CTDSP1, SCD, RARRES1, ARHGEF12,
SLC35E2B, CX3CL1, PLA2G2A, HGSNAT, LCN2, SCG5, FXYD3, HACD3, ALDH1A2, MXI1, HSD11B1, MUC4, CP, ARG2, KLK2, MNT, ZSWIM8, EML3, COL6A2, MLXIP, TNFSF13, FEZ1, RAD23A, NRIP1, LPAR6,
MME, KRT14, CPS1, RGL1, MT1M, FOSL2, BECN1, ANPEP, SULF1, SOBP, CPD, CHMP4A, OLFM4, NKX3-1, CLIP3, BCL6, TBX3, FBXO9, TNFAIP2, SFTPB

Down-regulated or lower (247):
ACSL5, ACTR3B, ACTR6, ADAM19, ADIRF, ADSL, AEBP1, AGPAT5, AGTR1, ANKRD46, ANO1, ANTXR1, ANXA6, AP1S1, AREG, ARPC1A, ASAH1, ASNS, ASPN, AUTS2, B3GNT2, BASP1, BBOX1, BCL11A, BCL2A1,
CACNA2D2, CAPN6, CASP2, CCL19, CD36, CD44, CDC42, CDK5R1, CDYL, CEACAM1, CEP83, CERS6, CHD1, CHST12, CITED2, CKS2, CLIC2, CLIC5, CLU, COL10A1, CPB1, CRIP1, CTSZ, CXCL12, CXCL14,
CXCL9, CYP26A1, CYP4B1, CYTIP, DBF4, DDX10, DNAJB4, DNASE1L3, DUSP1, DUSP2, DUSP5, EAF2, EDNRB, EFHD1, EGR1, EIF2S1, EIF5A, ENPEP, EPCAM, ERAP1, EREG, EZR, F2RL1, FABP4, FANCI,
FASN, FBLN5, FCN3, FGF13, FGL2, FJX1, FMO1, FNBP1L, FOS, GATAD2A, GBA3, GCH1, GEM, GJA1, GLI2, GNG12, GPR183, GPRC5A, GUCY1A1, HAT1, HERC5, HEY1, HHEX, HLA-DQB1, HMOX1,
HNRNPL, HNRNPM, HOXA5, HOXC10, HOXC6, HSP90AB1, HSPA13, HSPA8, HSPH1, IER2, IER5, IL1B, IL2RG, IRF4, IRX5, ITGA4, ITM2A, JUN, KCTD5, KHDRBS3, KIT, KLF2, KLF4, KRT20, LAMP5,
LANCL2, LMNB1, LRP2, LRRC15, LRRC17, LSM5, MALL, MAN2B1, MAP7, MAPKAPK5, MAT2B, MDFIC, MDH2, ME1, MFAP2, MLF1, MNAT1, MPZL1, MRPL39, MRPS2, MTCL1, NAT1, NAV3, NCALD, NDUFAB1,
NFKB2, NOC3L, NPY1R, NVL, ODC1, P2RX5, P3H2, PARP2, PDE2A, PDP1, PHTF2, PIP, PLAAT3, PLAT, PLEKHF2, PLK2, PLPPR4, PLS1, PLS3, PMAIP1, PODXL, POLG2, POLR3G, PPARG, PPIB,
PPID, PPP1R15A, PROCR, PROM1, PRR5L, PSMA3, PSMG1, PSPH, PUM3, RAMP3, RAP2C, RBBP8, RBP1, REEP1, RFC5, RGS1, RPA3, SCGB2A2, SDC1, SEC23A, SEC61G, SFRP1, SFRP4, SLC17A3, SLC25A24,
SLC3A1, SMURF2, SNX10, SRBD1, STAP1, STC1, STK10, STK17A, SYT1, TAC1, TAF1A, TAF5, TAGLN, TBXA2R, TCF7L2, TEK, TENT5C, TEX30, THBD, THBS1, THBS2, TIMM22, TLK2, TLR4, TMEM131L,
TMEM158, TMEM87A, TNFRSF17, TNNI1, TRIM14, TSPAN12, TSPAN13, TTN, TUFT1, UBE2C, UBE2N, UCHL3, UST, VCAN, VPS35, WDR43, WFS1, WT1, ZBTB18, ZBTB38, ZFPM2, ZNF107
